LJP005 MDAMB231 3H-NVP-BEZ235-10
Homo sapiens, Enrichr library LINCS L1000 Chem Pert

Set type: genes differentially expressed after treatment with a drug or compound
Resource: https://clue.io/

Up-regulated or higher (42):
ADRB2, ARL4C, AUTS2, CDK17, CDKN1C, CHIC2, CUL4B, CXCL8, CYBA, DEPTOR, DLK1, DOCK4, EMP1, ENO1, GADD45A, GADD45B, H1-0, HERPUD1, JUP, KLF4, KLF6, MAFF, MDK, MEF2C, MLF1,
MYC, PDE4B, PECAM1, PMAIP1, RRAS2, SERPINB2, SFTPA2, SPON1, SPP1, SPRR1A, SPRR1B, SPRR3, ST6GALNAC5, TRDV3, TSPO, TXNIP, TXNL4B

Down-regulated or lower (38):
CEACAM1, A2M, COL1A1, MMP9, ID3, PPIG, LAPTM4B, CDC25A, CLU, GBP1, CYP1B1, COL3A1, E2F2, COL6A3, SDC2, CHI3L1, MMP7, SLC14A1, PCOLCE2, DICER1, LTBP1, PSTPIP2, AGR2, CD44, ERLIN2,
ID1, ATP2A3, ACTN1, PTGER2, CP, SPINK2, DNASE1L3, BIRC3, TMEM176A, TBX3, COL1A2, C1S, TMEM176B
